# CPC006 LOVO 6H-bjm-ctd2-9-10.0

Organism: Homo sapiens
Source: Enrichr library LINCS L1000 Chem Pert
Set type: genes differentially expressed after treatment with a drug or compound
Resource: https://clue.io/

Up-regulated or higher (119):
- TBC1D1 (TBC1 domain family member 1)
- PKP3 (plakophilin 3)
- GRIK1 (glutamate ionotropic receptor kainate type subunit 1)
- CCR6 (C-C motif chemokine receptor 6)
- CCL25 (C-C motif chemokine ligand 25)
- BRD3OS (BRD3 opposite strand)
- ADAMTS8 (ADAM metallopeptidase with thrombospondin type 1 motif 8)
- KDM4A (lysine demethylase 4A)
- PRKCI (protein kinase C iota)
- INTS3 (integrator complex subunit 3)
- PPIA (peptidylprolyl isomerase A)
- KIR2DS3 (killer cell immunoglobulin like receptor, two Ig domains and short cytoplasmic tail 3)
- PIGF (phosphatidylinositol glycan anchor biosynthesis class F)
- ARHGEF3 (Rho guanine nucleotide exchange factor 3)
- GNL3L (G protein nucleolar 3 like)
- TCERG1 (transcription elongation regulator 1)
- ANP32A (acidic nuclear phosphoprotein 32 family member A)
- ADH5 (alcohol dehydrogenase 5 (class III), chi polypeptide)
- ERLIN1 (ER lipid raft associated 1)
- IFNW1 (interferon omega 1)
- RASGRP2 (RAS guanyl releasing protein 2)
- MYG1 (MYG1 exonuclease)
- ARHGEF16 (Rho guanine nucleotide exchange factor 16)
- BMP3 (bone morphogenetic protein 3)
- CLDN7 (claudin 7)
- RAP1GAP (RAP1 GTPase activating protein)
- FAM131B (family with sequence similarity 131 member B)
- ARL4A (ARF like GTPase 4A)
- KNG1 (kininogen 1)
- TANC2 (tetratricopeptide repeat, ankyrin repeat and coiled-coil containing 2)
- EDEM3 (ER degradation enhancing alpha-mannosidase like protein 3)
- NPM3 (nucleophosmin/nucleoplasmin 3)
- FBXO9 (F-box protein 9)
- ATOSB (atos homolog B)
- ATXN10 (ataxin 10)
- KIF18B (kinesin family member 18B)
- AP2S1 (adaptor related protein complex 2 subunit sigma 1)
- C5 (complement C5)
- CCDC91 (coiled-coil domain containing 91)
- STXBP1 (syntaxin binding protein 1)
- ADCYAP1 (adenylate cyclase activating polypeptide 1)
- ATP5F1D (ATP synthase F1 subunit delta)
- DPYSL4 (dihydropyrimidinase like 4)
- NR1H2 (nuclear receptor subfamily 1 group H member 2)
- DBH (dopamine beta-hydroxylase)
- CD40 (CD40 molecule)
- SYK (spleen associated tyrosine kinase)
- HTR5A (5-hydroxytryptamine receptor 5A)
- DTX2 (deltex E3 ubiquitin ligase 2)
- CRAT (carnitine O-acetyltransferase)
- KCNF1 (potassium voltage-gated channel modifier subfamily F member 1)
- CHRNB1 (cholinergic receptor nicotinic beta 1 subunit)
- CDHR1 (cadherin related family member 1)
- BIK (BCL2 interacting killer)
- TALDO1 (transaldolase 1)
- CARMIL1 (capping protein regulator and myosin 1 linker 1)
- NR0B2 (nuclear receptor subfamily 0 group B member 2)
- DCAF11 (DDB1 and CUL4 associated factor 11)
- NRG1 (neuregulin 1)
- TAX1BP1 (Tax1 binding protein 1)
- EDEM2 (ER degradation enhancing alpha-mannosidase like protein 2)
- NPM1 (nucleophosmin 1)
- PLEKHH3 (pleckstrin homology, MyTH4 and FERM domain containing H3)
- DAPK1 (death associated protein kinase 1)
- CCDC30 (coiled-coil domain containing 30)
- MAP2K2 (mitogen-activated protein kinase kinase 2)
- L1CAM (L1 cell adhesion molecule)
- ATP6V1E1 (ATPase H+ transporting V1 subunit E1)
- MARF1 (meiosis regulator and mRNA stability factor 1)
- GNAT1 (G protein subunit alpha transducin 1)
- DDB2 (damage specific DNA binding protein 2)
- ABCA5 (ATP binding cassette subfamily A member 5)
- DGCR6L (DiGeorge syndrome critical region gene 6 like)
- DYNC1LI1 (dynein cytoplasmic 1 light intermediate chain 1)
- GAPDH (glyceraldehyde-3-phosphate dehydrogenase)
- ABR (ABR activator of RhoGEF and GTPase)
- ZNF329 (zinc finger protein 329)
- NOS3 (nitric oxide synthase 3)
- GABBR2 (gamma-aminobutyric acid type B receptor subunit 2)
- WASHC3 (WASH complex subunit 3)
- MARS1 (methionyl-tRNA synthetase 1)
- FBXL12 (F-box and leucine rich repeat protein 12)
- OGFRL1 (opioid growth factor receptor like 1)
- VWA7 (von Willebrand factor A domain containing 7)
- PPFIBP2 (PPFIB scaffold protein 2)
- DPT (dermatopontin)
- LOXL3 (lysyl oxidase like 3)
- UBE2C (ubiquitin conjugating enzyme E2 C)
- LOXL2 (lysyl oxidase like 2)
- NRF1 (nuclear respiratory factor 1)
- APOE (apolipoprotein E)
- ASB4 (ankyrin repeat and SOCS box containing 4)
- CFH (complement factor H)
- GRM4 (glutamate metabotropic receptor 4)
- NCR3 (natural cytotoxicity triggering receptor 3)
- PATJ (PATJ crumbs cell polarity complex component)
- ITGA2B (integrin subunit alpha 2b)
- KCNMA1 (potassium calcium-activated channel subfamily M alpha 1)
- TAOK2 (TAO kinase 2)
- ENTREP3 (endosomal transmembrane epsin interactor 3)
- ANK1 (ankyrin 1)
- UBQLN2 (ubiquilin 2)
- ASRGL1 (asparaginase and isoaspartyl peptidase 1)
- COQ8A (coenzyme Q8A)
- ELAVL2 (ELAV like RNA binding protein 2)
- ADRA2A (adrenoceptor alpha 2A)
- SMC1A (structural maintenance of chromosomes 1A)
- ARID4B (AT-rich interaction domain 4B)
- LOX (lysyl oxidase)
- IDS (iduronate 2-sulfatase)
- COCH (cochlin)
- TMEM97 (transmembrane protein 97)
- CLIP1 (CAP-Gly domain containing linker protein 1)
- MNAT1 (MNAT1 component of CDK activating kinase)
- NPHP4 (nephrocystin 4)
- ARID5B (AT-rich interaction domain 5B)
- SHTN1 (shootin 1)
- LSM14A (LSM14A mRNA processing body assembly factor)
- IL17RC (interleukin 17 receptor C)

Down-regulated or lower (82):
ACBD3 ACOT7 ADAM3A ADGRB3 ADM AGK ATP2C1 ATP7A ATP9A ATXN7L1 BACE2 BAIAP3 BCAT1 CALM3 CAPN1 CAPRIN2 CBLB CD8B CDC25A CEACAM5 CMPK1 CNNM3 CNTNAP1 CPNE3 CRIM1
CYB561 CYP1A1 DAXX DDX4 DEGS1 DICER1 DNM1 EEA1 EFCAB14 EGFR ESRRA FAM50A FBXW7 FERMT2 FPGS GNG11 GNL3L GYG2 H2BC8 HCN2 HNRNPH2 HOOK1 HOOK2 IFRD2 ITCH
KAZN KIFBP KYAT3 MACF1 MAPKAPK2 MTCL1 MTFR1 MYL9 NALF2 NGRN NRIP1 OXCT1 POLG2 RBM6 RETREG2 RPP38 RXYLT1 SATB1 SMNDC1 SPX STAT5B TJP1 TSPAN4 ZNF783 ZNF79
ZNF862 ZNHIT2 ZNHIT3 ZNHIT6 ZSCAN12 ZSCAN18 ZSCAN2
